Organism: Homo sapiens
Source: BioGRID ORCS
Library: Human CRISPR Library v.1.1 (CRISPRn, knockout, Cas9)
Format: Pool, negative selection
Genes scored: 17995
Analysis: BAGEL
Hit criterion: Score.1 (Bayes Factor) > 0.0
Study: Behan FM (2019), PMID 30971826

Hits (1251):
VPS28, TUBG1, TOP2A, THOC2, SS18L2, SRSF3, SPC24, SNRPG, SNRPF, SNRPE, SNRPD3, SNRPD1, SNRPA1, SMU1, PRELID3B, SF3A3, SARS1, SAE1, RPS4X, RPS28, RPS20, RPS19, RPS18, RPL5, RPL37A,
RPL34, RPL18A, RPL13, RPL11, RBX1, RAN, PUF60, PSMB3, PSMA3, PSMA2, PRPF38A, PRPF19, POLR2K, POLR2B, POLR2A, PLK1, PHF5A, NUTF2, SNU13, KIF11, IPO13, HMGCS1, H2BC15, H2BC7, GPN2,
CKAP5, CDC27, BANF1, AURKB, ATP6V1B2, ERH, ECD, SNRPB2, RPS23, DHDDS, RPL21, POLR2C, CDCA5, RRM1, PFDN6, RPA1, POLD1, POLR1F, SAP30BP, EIF2S3, ISCU, MAD2L1, MED6, RBM39, RPL8,
RPL31, MAT2A, CDK7, LSM3, OGT, MAGOH, KIF23, DARS1, CDK1, POLR2G, CSE1L, RPL23, BIRC5, UBA52, PSMC4, RPL17, GRB2, RPL10A, NCBP2, CDC16, VCP, SF3B6, RPL12, RPS3, PPP2CA,
RBM17, GTPBP4, GTF2E1, CLP1, PSMD11, CCT6A, YJU2, DTYMK, MED11, VPS25, TXNL4B, RPS21, NARS1, KIN, LSM7, UBL5, RPA3, WEE1, RPS12, BUD31, SPC25, DHX9, GINS2, SACM1L, PSMD12,
RPL30, SEC61A1, CTDP1, DTL, UBE2I, PRPF8, GINS1, NUF2, POLR2F, EIF1AX, EIF4A3, XAB2, ARL2, SF3B5, IGBP1, EFTUD2, RPS11, NUP160, LSM5, CDK9, HAUS3, PPIL1, WDR33, CDC23, RPS7,
DUT, AARS1, CCT3, CSNK1A1, ESPL1, KAT8, CENPN, PHB2, PPAT, ADSL, VPS4B, KIF18A, DDX39B, NAA50, NOP58, CDT1, NAA38, RANGAP1, RPSA, RBMX, NEDD1, HNRNPK, SKA1, RPS14, RPS16,
PRPF31, RPL15, ANAPC1, CDK4, HSPA8, PCNA, SRP19, RPL3, MED20, ATP6V0C, PHB1, DDB1, SBDS, HSPE1, ATP6V1A, NSF, CRNKL1, RPA2, RPS8, HAUS1, MED31, RPAP1, CIAO3, INTS9, PSMC2,
PSMB6, EIF3A, RPL19, PSMA7, ORC6, URI1, LSM2, PSMA1, ATP6V0D1, CCT8, LSM4, SCAP, PSMD6, EIF3B, CHEK1, PSMD2, PRELID1, NUP133, RPL32, COPA, SF3B3, KARS1, TSR2, CENPK, UPF2,
TXNL4A, RSL1D1, SNRNP35, MED4, PSMB7, PLK4, PPWD1, YARS1, ACTR10, PCBP2, CDC6, PAFAH1B1, RPS25, GGPS1, PSMA5, CDC123, U2AF1, POLR2D, GSPT1, FBL, NAPA, PSMD1, SKP1, GMPS, CDC37,
COPB2, VIRMA, INTS11, CENPM, SDE2, POLR2E, PSMB1, SEH1L, ACTL6A, SUPT5H, BNIP3, MAK16, RRN3, DAD1, BET1, PSMD7, UBA1, PFDN2, SNRPD2, HINFP, RPS5, ERCC3, GTF2B, CARS1, RPS9,
DHFR, NDUFC2-KCTD14, METTL16, EIF2B4, CCT2, UROD, ATP6V1E1, SNUPN, H2BC9, RPL14, PSMD3, ATP6V1C1, FBXO5, COPB1, TRAPPC3, SMG6, VARS1, CLNS1A, MCM7, RCC1, TBCA, ACTR6, AHCTF1, PCYT1A, RNPS1,
ATP6V1D, RUVBL2, IMP3, POLR3B, NEDD8, EIF2S1, RUVBL1, RPL36, USP39, H2BC3, STX4, LCE1A, EXOSC6, PDRG1, NSL1, NCBP1, PSMC3, POLR2L, AP2M1, TICRR, MCM3AP, RAD17, MPHOSPH10, ATP1A1, TUT1,
SSRP1, CENPW, ATP2A2, AQR, PRPF4, SMC4, CENATAC, DHX15, CHMP2A, FARSB, TAF1, GPN1, DDX20, SMC3, RPL6, SUPT16H, TOP1, EEF2, GPN3, DDX56, HARS1, GUK1, MFAP1, EXOSC7, POMP,
EIF2B2, EIF2S2, RFC4, LARS1, U2SURP, RPL7, POLR2I, SNW1, SF3A1, EIF5A, H2BC4, PHGR1, SRSF7, MYC, CFAP298, ARIH1, LUC7L3, PAM16, SF3A2, NDC80, IFNA4, USPL1, CWC22, DBR1, COPS5,
COCH, SDAD1, FAM133A, DYNC1I2, RPS15A, SMC1A, COPZ1, PSMA4, IK, RPL13A, NPAT, SART3, GEMIN5, RPS15, PSMB5, MZT1, NUP93, WDR77, ATL2, ISY1, SSU72, SNAPC2, PSMD14, TONSL, FBXW11,
RRM2, PSMD13, RRP15, EIF1, SLU7, PSMC6, RACK1, RIOK1, QARS1, MCL1, ABCF1, RPP14, ZNF207, MTBP, SPDL1, GNL3, TARS1, HAUS8, RPL4, HAUS2, CCT7, WDR46, RPLP0, NCAPD2, INTS4,
FAM133B, H2AC16, NIP7, U2AF2, MTREX, PSMB2, AP2S1, SMNDC1, SNAPC1, EML4, AAMP, KANSL2, H2AC14, BCAS2, YBX1, GTF2H2, RIOK2, HNRNPL, GPKOW, USP5, CPSF2, RPS6, HCFC1, PHAX, DONSON,
RPL23A, NOP56, TSG101, YRDC, UBA2, FIP1L1, TUBA1C, PPP1R7, DHX16, SNRNP25, SUMO2, INTS8, TIMM23, RPS13, CFAP47, SF3B2, BRD8, MED28, EIF3CL, DDX59, WDR3, FARSA, WDR82, ALG1L1P, RPS27A,
APC, MCM2, CDC7, ZNG1C, RBM14, SNRPB, RGS13, CCNK, DDX10, ATP5MJ, GEMIN8, MRTO4, COX19, POLA2, DHFR2, KANSL3, H2BC13, NFYC, BRF2, THOC7, SOD1, TPR, NUDT21, RPLP1, CTCF,
EWSR1, DDOST, NUBP1, HAUS7, NUDC, DDX47, ATP6V1G1, RNMT, ALYREF, POLR3F, EIF3I, SCD, DCTN5, SRSF1, IMPDH2, SNRNP70, SNRNP40, POLR2H, BRD4, ANKLE2, MED21, HAUS4, SNAPC3, CENPE, SEC61G,
POP1, CDCA8, EIF2B5, EIF4E, GTF2F2, PPP1CA, MED17, INTS2, MED30, ALG11, PPP2R1A, EIF1AD, RPL27, SLC4A7, NMT1, CACTIN, CPSF3, PPP3CB, ASH2L, TAS2R43, TARDBP, UGT2B15, ZNF98, HAUS6, FAM86B1,
POLR1B, MED1, CENPC, RAD21, TINF2, EIF3C, FAM91A1, GFPT1, H2BC11, WAC, UXT, CENPQ, DDX18, TTK, NVL, NIFK, CEP192, DENR, MAP2K4, NUP153, CDC5L, RPL26, H3-4, UBTF, RPL27A,
SETD1A, SKA2, GTF2H2C, MED22, ARPC3, ACTR3, RACGAP1, GEMIN7, ATP6V1F, RPP30, KPNB1, RPAP2, RPAP3, NCAPH, SEC13, MED14, NRF1, BMS1, RFC3, CEP55, SYMPK, TAF6, RBM22, USP7, NPIPA5,
ARF4, SUPT6H, DNM2, TRPM7, MED26, PTPN11, TUBGCP3, NUP214, BUD23, WDR5, SNTA1, SNAP23, PMF1, MOB4, PSMA6, SIN3A, SGO1, ORC3, MED7, SSB, CYB5B, UTP15, UTP14A, RMP64, GTF2A2,
CCNH, HAUS5, SF3B1, TRIM49D1, UBB, RRP12, TTC27, NAPG, CLTC, PAK1IP1, DNAJC8, PPP1CB, TUBG2, MAJIN, RPL18, ICE2, ELOB, NKAP, TIPIN, TUBGCP4, CDK11A, NUP98, POLA1, CACNG2, RARS1,
AK6, RFC5, CNOT9, ATP5F1C, INTS10, PDZD9, DPH3, GARS1, RBBP5, H3C13, PISD, IMP4, PDAP1, UBE2M, PIK3R4, PAF1, FKBP1A, PIGW, HNRNPC, RNF113A, UBE2H, ARHGAP35, EXOSC2, SH2D4A, VPS50,
SLC9B1, RBMX2, PSG11, PPFIA1, RPP40, NMD3, SMC6, PRAMEF13, MTOR, NEK5, POLD2, PRMT1, EIF5, LCE3D, TINAG, NAA10, MCM6, EIF3D, VNN2, MED27, SNRNP27, DHX8, DHX36, OGDH, RTF2,
DDX49, RPL7L1, BLOC1S6, ATP6V1H, DYNC1H1, ACTR2, SNRNP200, LCE1E, CDC20, SPOUT1, PRPF18, GEMIN4, SELENOK, DDX54, PAICS, PRMT5, POP4, CNOT1, EEF1G, SPANXN3, TACC3, FSAF1, YKT6, GTF2A1, DPY19L4,
MCM5, BCCIP, KNL1, GABPA, BCL2L2-PABPN1, UTP6, CHAF1B, PSMG3, PTDSS1, MIS12, GINS3, CCNYL1, CCT5, H2AC15, RCN2, ANAPC4, POLD3, CPSF4, KLF16, TOPBP1, XRCC5, DKC1, MCTS1, NOL10, DDX3X,
BYSL, TMX2, ISG20L2, ATP5MC1, CRKL, NOC4L, RPL7A, ABCE1, NMI, ELOC, IQCB1, GINS4, UGT1A5, SEM1, PRC1, ARL1, COPS4, RPL35, MRPL34, ZBTB35, SBNO1, DDX41, RAB18, MRPS10, MEIG1,
RCOR1, TRMT112, NUCKS1, PDPK1, TBCD, EPRS1, EXOSC4, INTS7, DDX21, RPS2, LSM6, NAA15, PSMC1, UBR4, NPLOC4, NUP85, XRCC6, CTR9, TPT1, CINP, GGTLC2, EEF1B2, SKAP2, PIK3CA, C6orf89,
GTF2F1, COPS2, SNAPC4, RNGTT, KCMF1, PKMYT1, BARD1, RAB11A, RSRC2, PRKRIP1, POLR1C, AASDHPPT, AKIRIN2, HIGD1A, WDR75, ANGPTL5, MITD1, 729574, IFITM3, CIMAP3, COPE, RPL38, MCM10, GTF3A, CTDNEP1,
LLPH, IMMT, KAT2A, EIF3M, MBTPS2, TANGO6, EIF2B3, TIMELESS, PRPF40A, SCAF1, GNL2, IFNE, EIF5AL1, FAM32A, ATRIP, MTNAP1, LIN9, ZRSR2, CTTN, MRPL45, FAM9B, ITGA1, MEPCE, HSBP1, NOLC1,
BOLA3, CDC73, RPL35A, FOLH1, NPM1, GTF2E2, LGALS9C, IPO11, SLC7A6OS, ARHGAP24, PCBP1, LCE2C, PWP2, ATP1B1, NSMCE4A, ARID4B, CCDC152, SENP6, FCGR1BP, FCF1, KRTAP5-6, EIF5B, EGR2, ZCRB1, GPS1,
TFRC, PSG2, NUP88, GTF2H5, EIF3F, SMG1, NCAPG2, RBBP8, RNF212B, MCRS1, ATXN10, POLR2M, BORA, VTI1B, PABPC5, RBM25, OPRPN, BPTF, VHL, TLK1, POLR1A, NOL9, ADSS2, LEKR1, ANAPC5,
DAP, TEX46, KANSL1, TBCB, TUBGCP2, GRPEL1, NAE1, ZBTB17, TOMM40, RFC1, PSMB4, COIL, PRKACA, MPPE1, RBBP6, H2AJ, THOC1, PAGE2, YPEL5, CPSF6, SNIP1, BUB3, ANKRD1, ST3GAL6, ARPC4,
NHP2, KRTAP4-11, RABGGTB, NCAPG, CCT4, CNEP1R1, MCMDC2, SKA3, BTF3, CACNG3, PPP6C, DSN1, DNAJC17, ZNF212, MBTPS1, LRRC28, DYDC1, MED10, TMA7, KRTAP5-7, EXOSC1, XPO1, RRP1, ZNF425, MAGEA2,
CCDC38, RB1CC1, GNL3L, GOLGA6A, COX20, MIX23, FBXO25, ZDHHC18, EYS, GPALPP1, COX17, CLSPN, SON, UVRAG, RRP7A, AFG2A, CHERP, PCID2, RNASEK, ERCC2, SKIC8, AP3S1, RAB11FIP2, AURKA, RAMAC,
NUP50, ERLN, TMEM184C, NHLRC3, DPP4, TUBA1B, PPIAL4G, ERVV-1, MGAT4C, MED18, PTMS, PGM2L1, NCOR1, GRAMD2B, DEPDC1, RPL37, SMG5, NUCLEOLIN, HIKESHI, CMC2, POLE, PGD, CYP51A1, DENND1C, DDX46,
FAIM, TXNDC12, SFPQ, FECH, UTP4, VDAC1, THOC5, AZI2, H2BC8, PPA1, CSN1S1, RAB7A, TSFM, GKAP1, CRIPT, ESF1, LUC7L2, IDI1, CLXN, TPX2, AP1S2, RINT1, NIT2, SF3B4, PPP1R11,
ZNF658, RANBP2, FCER1A, TAF8, ZNF705G, ADAM17, POLE2, PSMG4, TRNT1, NCK1, PCDHB14, BIVM, CCDC90B, ATF4, WDR73, DYNLRB1, MRPS5, EFL1, NSMCE3, SGCD, DIMT1, INTS12, TNP1, RPL39L, ZFP41,
ZC3H8, SMC2, TNPO3, SURF6, RBBP4, EXOSC3, RAD52, CHORDC1, HSFY1, SYF2, NUCB2, PPP2R2A, TAF12, EIF2B1, TUBGCP5, SYCP1, EMC1, H2AC7, ORC1, NUP205, CRCP, FNTA, ZNF431, METTL14, ANGPT1,
KLF3, DEFB104B, SOCS5, TAF11, LYSMD1, MLST8, IL2RA, HESX1, ELL, PAPOLA, MDN1, BBS10, WARS1, ZBED11, NUP62, TMEM154, ZNF730, CNTNAP3B, FER, RNPC3, LCE2A, UBE2L3, MARS1, ZCCHC9, RAE1,
SEC11C, DDX23, TAF13, C5orf58, UFD1, DPPA3, IRAK4, UPF1, HGF, POLR3H, CYP3A43, TDRD10, LGI1, PAGE5, INCENP, BRF1, HEPN1, STX18, LPGAT1, CAAP1, PRKD1, MRPL30, NPY1R, WDR36, ANKRA2,
OCIAD1, ABCB7, BTBD7, KRTAP1-3, MYL12A, HSP90B1, CIMIP1, MED9, ZNF689, RAD51, AKIRIN1, IL36R, EIF4E2, THUMPD2, OIP5, WDR26, TRMT11, ZNF830, HSPE1-MOB4, SRRT, LIPA, PLRG1, CSPG5, DYNLT2, GRIK1,
GTF2H1, MRE11, TPCN2, SLC7A1, BACC1, EIF1AY, BCAP29, CEACAM4, CCDC12, OLA1, CENPI, LTV1, KRTAP9-4, SCARF1, SCAF11, RANBP1, TCEAL9, HEMGN, DDX50, RBMS1, APOBEC3A, SHOC2, LYRM4, RTF1, RPL22L1,
SCIN, ANAPC11, CRIPTO, NELFCD, AATF, RBAK, CUTC, NFS1, CEP70, PARP11, LEO1, SUGT1, TOP3A, HAPSTR1, TOMM6, ZNF486, CTNNBL1, ZNF181, KREMEN1, DEFB121, MTRR, DDX52, PRIM1, ZNF844, CUL3,
CNBP, RAPGEF6, ABCB5, LONP1, PNPLA8, NOP14, RAP1GDS1, KRTAP12-4, CHD4, ZNF69, TADA2A, CENPL, MAT2B, ACLY, INTS1, MTMR2, GML, IFNA21, SRP9, ARHGAP11A, FADD, LMNA, COPS8, CDK2, TUBGCP6,
SLC38A6, ERCC6L, POLR3E, HMGN2, ZNHIT6, CCL7, TXNL1, PDE6H, TSPAN31, HJURP, CWC25, SLC6A4, SPANXN4, BCLAF1, ZNF605, KLB, POM121C, TFIP11, RRP9, MGAT1, TTC1, WBP11, MRPS14, HMGA1, CHD2,
WDR12

Screen: Cell-essential genes in NCI-H3122
Genes with a Scaled Bayesian Factor (BF) greater than 0 were identified as fitness genes (hits) for this cell line in this CRISPR screen. The modified BAGEL analysis computed gene-level BFs by the sgRNAs by averaging them instead of summing them. A 5% FDR threshold was used.
Cells: NCI-H3122 (Lung Adenocarcinoma Cell Line)
Setup: Timecourse, 14 Days
Phenotype: cell proliferation
